Interaction Cholangiocytes Neutrophils GSE146899 1
Homo sapiens, Enrichr library RNAseq Automatic GEO Signatures Human

Study: GSE146899
Set type: genes differentially expressed between conditions of a GEO RNA-seq study

Up-regulated or higher (250):
ADISSP, AGAP6, AGAP9, ALYREF, ANKRD13B, ANKRD13D, AP2S1, ARHGDIA, ARL6IP4, ATF4, ATP5F1D, ATP5MC2, ATP5PD, ATP6V0C, ATP6V1F, AUP1, AURKAIP1, AURKB, BACC1, BANF1, BAX, BCL3, BRMS1, BUD23, C11orf98,
C19orf33, C19orf53, C1orf35, C5orf63, C9orf78, CCNL2, CD63, CD99, CDC37, CDCA3, CDK10, CDK11A, CDK11B, CFAP298, CFL1, CHLSN, CHTF18, CLTB, COMMD4, COPRS, COX4I1, COX6A1, CSNK1E, CSNK2B, CST3,
CTD-2369P2.12, CYBA, DCXR, DDX39A, DMKN, DMPK, DNM1, DPP7, DRAP1, DYNLL1, DYNLRB1, EBP, ECHDC2, EDF1, EEF1D, EIF4EBP1, EIF6, ELOB, EMC6, FADS3, FAM193B, FAU, FBXL6, FKBP8, FN3K,
FTH1, FTL, FXYD5, GDI1, GPM6A, GPS2, GPX4, GSTP1, HLA-A, HMG20B, HMGN3, HPCAL1, HRAS, HSPB1, IFITM2, IFITM3, JPT1, JUND, KIFC2, KRTCAP2, LAMTOR2, LAMTOR4, LENG8, LPCAT4, LSM4,
LUC7L, LUC7L3, MAN2C1, MAPK8IP3, MBD3, MIIP, MLF2, MPV17L2, MRPL4, MRPL41, MRPS24, MRPS34, MRPS5, MT-ATP6, MT-CO1, MT-CO2, MT-CO3, MT-CYB, MT-ND1, MT-ND2, MT-ND3, MT-ND4, MT-ND4L, MT-ND5, MT-ND6,
MT1E, MT1X, MT2A, MTA1, MTATP6P1, MTND2P28, MTRNR2L1, MTRNR2L10, MTRNR2L11, MTRNR2L8, MYL6, NDUFA11, NDUFB10, NDUFB2, NDUFB9, NDUFC2, NDUFS8, NME1, NME2, NOP10, NPDC1, NPIPA1, NPIPB11, NPIPB3, NPIPB5,
NSUN5P2, NT5C, PABPN1, PAXX, PEBP1, PELP1, PFDN2, PFN1, PILRB, PKN3, PLP2, PPAN, PPDPF, PPIA, PPIB, PPP1R14B, PPP4C, PSMA7, PSMC1, PTMA, PTMS, QTRT1, RAC1, RNASEK, RNF167,
RP11-124L9.2, RP11-231C14.4, RP11-2C24.9, RPL11, RPL12, RPL13, RPL13A, RPL18, RPL18A, RPL19, RPL23, RPL23A, RPL24, RPL26, RPL27, RPL27A, RPL28, RPL34, RPL35, RPL36, RPL37, RPL8, RPLP1, RPLP2, RPS10,
RPS15, RPS16, RPS19, RPS2, RPS23, RPS26, RPS27, RPS27L, RPS28, RPS8, RTL8A, S100A11, S100A6, SAA1, SAMD1, SAPCD1, SELENOW, SERF2, SF3B5, SGSM2, SH3BGRL3, SLC25A39, SNRNP70, SOD1, SRM,
SRRT, TBC1D3L, TCF25, TEDC1, TIMP1, TMSB10, TMUB1, TNK2, TPM2, TRABD, TRIR, TSR3, UBA52, UBE2C, UBE2S, UPK3BL1, UQCR11, YIPF4, ZBTB7A, ZCRB1, ZDHHC12, ZDHHC8, ZMYND19, ZNF593, ZNF692

Down-regulated or lower (250):
HECTD1, TRAM1, TAOK1, SLC38A1, SEL1L, HIF1A, PLOD2, RIF1, LRBA, ABCC4, CRIM1, JMJD1C, EXOC1, MRTFB, UHMK1, BZW1, RALGAPB, NSD3, PKN2, MET, SON, CAMSAP2, BMP2K, AQR, WWP1,
WNK1, ATR, NUFIP2, ARFGEF1, MYCBP2, TRIP12, PRKD3, PALS1, ATP13A3, TFRC, NSF, SMARCA5, G3BP2, HSPH1, APPL1, BLTP1, DYNC1H1, LYPLA1, WAPL, ITGB1, IPO5, TEAD1, TM9SF3, HACD2, XPO1,
SEPTIN11, PHF6, EDEM3, NNT, ANLN, ZFYVE16, CRYBG3, SPAG9, NIPBL, UTRN, ARHGAP5, AKAP11, ARFGEF2, TENM3, MTMR12, DIP2B, APC, IRS1, SMCHD1, ROCK2, DHX9, SETD7, UBA6, COL12A1, UTP20,
USF3, KNL1, DLGAP5, TTK, CNOT6, NUP205, PDZD2, FRYL, TNPO1, BIRC6, HIPK1, EIF2AK2, TDRD1, TRAPPC8, SLC38A2, STT3B, HEATR1, PIKFYVE, WASHC4, SMARCAD1, REV3L, NCBP1, TMEM123, FAM111B, CPLANE1,
PTPN11, SMG1, PTPRG, RAD21, PRR14L, LMAN1, MED13, AC096949.1, MTPN, LARP4, ATP11C, PCNX1, MED1, ARPP19, EML4, ITGAV, ALCAM, XPO4, ATAD2, CUL4B, C6orf62, NUP155, PRKDC, ZNF106, CLASP2,
VGLL3, COPB1, PSME4, BLTP3B, CSE1L, NOTCH2, MAP3K2, NRIP1, RLIM, SEC24A, CHML, NCKAP1, CD109, MBNL1, DNAJC13, CNOT1, MIB1, MIS18BP1, RANBP2, SETX, TMOD3, SRCAP, RBM12, ITGA1, TANC2,
HEATR5A, USP24, DDX6, ZBTB33, WDR36, NBEAL1, FKTN, TPP2, USP34, ABCD3, GPR180, AZIN1, PDS5A, CPD, PJA2, ZBTB38, CAND1, DMXL1, USP9X, VCAN, G2E3, SLC39A10, NUDT21, XRN2, SLC26A2,
CPEB4, COMMD3-BMI1, ACACA, SKIC3, IREB2, TASOR2, RANBP6, TOR1AIP1, NUDCD1, SLC25A24, LRPPRC, RTTN, MAN2A1, NUP58, ASPM, NF1, ADD3, HIPK2, LTN1, ALMS1, DIS3, INTS8, PUM2, POLA1, IGF2R,
CEP350, HLTF, CEP192, IPO7, ZFR, ERMP1, LIFR, EFR3A, MAPK6, LPGAT1, ASCC3, IARS1, XRN1, SLC12A2, RB1, CAPRIN1, FNDC3B, IBTK, SACS, DNM1L, CDK14, CLTC, SCYL2, UBR5, ZNF664,
PPIP5K2, QSER1, ADGRG6, PCM1, DCBLD2, KIF14, PIK3C2A, TASOR, IL6ST, GNB4, CRYBG1, AFF4, DDX3X, AHR, DYNC2H1, KNTC1, MKLN1, AHCTF1, CHD1, NUP153, ACSL4, MBTPS2, GAPVD1, PEG10, ANAPC1
